cervical cancer DOID-4362 human GSE9750 sample 619
Homo sapiens, Enrichr library Disease Perturbations from GEO

Study: GSE9750
Set type: genes differentially expressed in disease samples or models against controls
Resource: http://www.ncbi.nlm.nih.gov/geo/

Up-regulated or higher (335):
AARS1, ACTB, ACTG1, ACTN1, ACTN4, ADAR, ADGRG6, ADM, AHCY, AHSA1, AKR1B1, ALCAM, ALDH1A3, ALDOA, ANP32B, AP2M1, AP2S1, APEX1, ARL6IP1, ASNS, ASPM, ASS1, ATF4, ATP5F1B, ATP5F1E,
ATP5MF, AURKAIP1, AVPI1, BANF1, BASP1, BEX3, BLOC1S5, CANX, CAV1, CCNB1, CCNB2, CCT2, CCT3, CCT4, CCT5, CCT7, CDC20, CDC25B, CDH3, CDK1, CDK4, CDKN2A, CDKN3, CFL1, CHCHD2,
CIAO2B, CKS1B, CKS2, COTL1, COX5A, COX6A1, COX7A2, COX8A, CSE1L, CSNK2B, CYC1, CYCS, DDIT4, DDOST, DDX21, DDX39B, DEK, DKK1, DUT, DYNC1H1, DYNLRB1, EEF1A2, EEF2, EFEMP1, EIF2S2,
EIF3CL, EIF3H, EIF4A1, EIF4EBP1, EIF4H, ENO1, EPCAM, ERH, ERP29, ETHE1, F3, FAT1, FTH1, FTH1P5, FTL, FXYD5, GANAB, GAPDH, GARS1, GGCT, GLO1, GLRX5, GMPS, GNAS, GOT2,
GPI, GPRC5A, GPX1, H1-0, H2AZ1, H2BC12, HDGF, HINT1, HMGB2, HMGB3, HMGN2, HNRNPA1P10, HNRNPA2B1, HNRNPAB, HPRT1, HSP90AA1, HSP90AB1, HSPA5, HSPD1, IARS1, ID1, ID3, IGFBP6, IL1B, IRAK1,
ISG15, JPT1, KARS1, KIF20A, KPNA2, KPNB1, KRT17, KRT18, KRT19, KRT7, KRT8, KRT81, LAPTM4B, LARP1, LDHA, LDHB, LGALS3BP, LRRC59, MAGEA3, MARS1, MCM2, MCM3, MCM6, MCM7, MDH1,
MEA1, MELK, MEST, MIF, MRPL3, MRPL33, MT1H, MTHFD1, MTHFD2, MZT2A, NAE1, NANS, NDUFA8, NDUFAB1, NDUFS6, NDUFV2, NELFCD, NETO2, NHP2, NME1, NME1-NME2, NME4, NNMT, NOMO2, NONO,
NOP10, NPIPA1, NPM1, NQO1, NUCLEOLIN, NUSAP1, NUTF2, P4HB, PARK7, PCLAF, PCNA, PDIA6, PFDN2, PFKP, PFN1, PFN2, PGAM1, PHB2, PHGDH, PIEZO1, PKM, PLAC8, PLS3, POLR2G, POLR2H,
POLR2I, POLR2J, POMP, PPA1, PPIA, PPIB, PPP1CA, PPP1R14B, PPP2CA, PRC1, PRDX1, PRDX4, PRDX6, PRMT1, PSAT1, PSMA1, PSMA3, PSMA5, PSMA6, PSMA7, PSMB3, PSMB4, PSMB5, PSMB7, PSMD14,
PSMD2, PSMD8, PTBP1, PTDSS1, PTGES3, PTMA, PTP4A1, PTPRO, PTTG1, RAB5IF, RACK1, RAN, RBBP7, RBBP8, RBMX, RFC4, RHOBTB3, RNASEH2A, RPA3, RPL11, RPL28, RPL4, RPL8, RPN2, RPS2,
RPS21, RPS4X, RPS5, RRM2, RTRAF, RUVBL2, S100A10, S100P, SAE1, SDC4, SDHA, SDHAP1, SEC11A, SEM1, SERPINE1, SERPINH1, SET, SETP4, SF3B2, SLC20A1, SLC25A3, SLC25A6, SLC38A1, SLC3A2, SLC7A5,
SLIRP, SMC4, SNRPA, SNRPB, SNRPD2, SNRPD3, SNRPF, SNRPG, SRSF2, SSRP1, STOML2, STRAP, TAF10, TARS1, TCEA1, TFRC, TGFBI, TKT, TMA7, TMBIM6, TMEM106C, TMSB10, TNFRSF12A, TOMM6, TOP2A,
TPI1, TPX2, TRIB3, TRIM28, TRIP13, TRMT112, TRMT5, TSEN34, TSPAN1, TUBA1B, TUBA1C, TUBB, TUBB3, TUBB4B, TUBB6, TUBG1, TUFM, TXNRD1, TYMS, UBA1, UBC, UBE2C, UBE2S, UCHL1, UQCRC1,
UQCRFS1, UQCRH, UQCRQ, VAPA, WARS1, XPO1, XPOT, YARS1, YBX1, ZWINT

Down-regulated or lower (265):
TUBA1A, HOPX, TMEM45A, LMBRD1, DYNLL1, RLIM, RPS29, HLA-DPB1, BTG1, LY6D, CCL2, TNFSF10, HLA-G, TXNIP, KRT15, SELENOP, RHOB, S100A9, KRT13, NR4A2, RPL34, RPS3, S100A2, GLUL, NOTCH2NLA,
TMPRSS11D, GSTP1, KRT6A, CSRP2, LMNA, NOP53, DSG3, GPX3, HLA-DRA, RPS25, RPS24, C1R, CCNI, RPL29, LGALS1, COL1A1, DUSP1, H3-3B, SLPI, SERPINB4, MGP, VSNL1, CXCL12, HLA-DRB1, LGALS7B,
CSTA, SERPINB1, HLA-DRB5, FGFBP1, TSPO, RPLP0P6, RPL30, RPS18, RPS12, PI3, HSPB1, THBS2, CSTB, C1S, DEFB4A, FOS, DBI, PLBD1, GPNMB, SIK1, A2M, IGFBP7, INPP1, DSP, KRT6C,
KRT14, BTG2, S100A14, RPL10, PERP, RGS5, MT1E, SPRR3, AQP3, CRNN, HUWE1, PABPC1, RPL31, DEFB1, VPS4B, SPON2, CFD, ATP1B3, CALML3, TSC22D1, SFRP4, LYPD3, RPL24, YPEL5, IGFBP4,
SERPINB5, PTGDS, CLCA4, KRT6B, PLP2, TAGLN, PALLD, RPLP0, LGALS3, LUM, GJA1, TPT1, RPS14, HBB, KRT4, S100A4, CD63, RPS3A, CLEC2B, IGLC7, SPINK5, MYL9, CTSK, TMSB4X, MYL6,
RPL22, FHL1, CTSB, ATF3, ITM2B, RPLP1, KRT1, RPS27A, RPL32, RPL41, RPS23, DCN, NACA, IGK, SGK1, PLPP3, IFI27, MYH11, SDC1, ARID5B, MYLK, RPL13AP6, CD24, KLK12, KLF4,
MXRA7, VAMP8, MAL, RPL13A, SERPINB3, RHCG, SPRR1A, AHNAK, SFN, RPS13, RPS6, CLCA2, SPRR2B, RPL10A, GSTA4, MT1X, CNN1, CD74, CD9, APOD, EEF1B2, HLA-C, IRF6, CRABP2, FAU,
HLA-B, HEBP2, S100A7, RPL7, GEM, SERINC5, TIPARP, COL6A3, IGL, COL1A2, AKR1B10, CXADR, ZFP36, CALM2, CYAT1, OLFM4, GABARAP, S100A8, MMP2, ACTA2, JUNB, NFKBIA, RPL9, HLA-A, IER2,
DDX5, SERPINF1, ANXA2, HLA-DPA1, CRISPLD2, TMEM59, B2M, MEIS2, ZNF185, SPRR1B, RPS9, KLK11, IGLV1-44, HBA1, FBLN1, PMP22, RPS26, VIM, SPARCL1, RPS15A, LPAR6, IGHG2, RPS27, GABRP, TACSTD2,
BHLHE40, RPL17, PBX1, RPS17, TRIM29, COL3A1, ANXA1, RPL23A, RPL27, NDRG1, KRT5, TOMM7, MAFB, KLF10, EMP1, PPL, PFDN5, UBB, RPL39, RPS15, RPL21, CEACAM6, KRT16, HLA-E, NBL1,
COL6A2, LAPTM4A, GSN, SARAF, CD81, RPL3, RPL23, RPS8, FOSB, UBA52, SPARC, ACTG2, AUTS2, FABP5, TRIB1
